28d SST
Rattus norvegicus, Enrichr library TG GATES 2020

Set type: genes differentially expressed in rat or human cells and tissues after a compound
Resource: https://toxico.nibiohn.go.jp/english/

Genes (177):
Cyp3a9 Adig Me1 Saxo6 Cyp4a1 Phlda3 Olr59 Trim2 Capn5 Adamts5 Vnn1 Pex19 Tmbim7 Cidea B4galt1 Spin2b Crem Lamc2 Spink1 Abcc9 Zdhhc2 Aco1 Slc46a1 Hsdl2 Pik3c3
Ssx2ip Slco1a6 Osgepl1 Stac3 Bbs2 Acot8 Rgs3 Cyp4a8 Hibch Anxa7 Cela1 Ropn1l Nr1i3 Ehhadh Eppk1 Lrp5 Cyp17a1 Tstd1 Abhd1 Ces1d Crybg2 Otub2 Mtmr7 Acsm2 P2ry2
St6galnac4 Bmf Aldh1a1 Extl1 Acot3 Ltc4s Sorl1 Cavin3 Aldh1b1 Fabp7 Apom Chchd6 Ipo11 Cyp2j4 Esrrg Hadha Rtn4 Dusp1 Acot9 Acat1 Adh1c Aldh5a1 Spmip11 Fhip2a Adh4
Ptprf Hsd17b2 Gadd45g Slc22a5 Nim1k Pdzrn3 Klf6 Acaa2 Ten1 Acot4 Dact2 Ugt2b34l1 Unc5cl Rtn4rl2 Hspb1 Tfap4 S100a10 Atf5 Ubd Hdac11 Sult2a6 Vwa8 LOC684841 Cyp4a3 Vps37b
LOC102549203 LOC102546784 Slc25a25 Epcam Rhof Aqp7 Nipal2 Pdgfrb Dhdds Sbspon Enc1 Hmgcl Aldh1l2 L3mbtl3 Decr2 Svil Twnk LOC102552343 Plcxd2 Lrp3 Zfp84 Rbp1 Hyal3 Dab1 Prss32
GM14744 Elovl6 Dact1 Ier2 Coq10a Gpx2 Chmp4c Prlr Psat1 Pex11a Gsta3 Ca2 Pklr Acsl3 Slc60a2a Crat Eci1 Pcp4 Ech1 Obp3 Rab30 Acmsd Psma7 Apoa4 Trim24
Acot1 Hadhb NUDT10 Aig1 Dusp6 Npdc1 Impa2 Acot2 Mme Crot Bhlha15 Pabpn1 Socs2 Lpl Ppcs Tmem14c Cyfip2 Ero1b Myadm Apol7a Slc4a4 Csrp1 Decr1 Serpina7 Sdr42e1
Aldh1a7 Cox7a1
